Organism: Homo sapiens
Source: Enrichr library L1000 Kinase and GPCR Perturbations
Set type: genes differentially expressed after knockdown, knockout, mutation or overexpression of the named gene
Resource: https://clue.io/

Up-regulated or higher (300):
OR2B6, OCLM, KIR3DS1, MAPK4, NPAP1, INTS1, SLC4A5, ADAM5, GATA3, MRPL41, HUWE1, MTAP, RS1, WRNIP1, HCAR3, LOC100093698, MASP2, FGF22, LOC100287590, TAS2R14, IFNA16, GRIK3, CABP5, BCL2L13, MLLT1,
CHRM2, HCG4B, XCR1, USP53, GPR176, HES1, INSL5, ADAM19, RABGAP1L, ASIC2, RPL9, FAM20B, CACNA2D1, ADAM29, GPR37L1, SOX1, PITPNM3, SOS2, CHAT, TBX21, RNF31, MAP1LC3B, POU4F3, MYBPC2, AGRP,
USP6, GNPTAB, MTNR1B, CLSPN, FUT3, OR7A5, AFF2, SLC66A1, EBLN2, APAF1, RPL23AP7, IL21, C1QTNF1, MAP7D3, IFT74, GPR68, CCNT2, TEX13A, FETUB, RPL13, MYCNOS, KLF12, PCDH11Y, SMAP1, FOXJ2,
KRT36, OR7E87P, POLH, ZNF197, ADCY10, GPX5, NDUFA8, LOC100170939, NPFF, ZNF343, MAGI1, DTNB, ARFRP1, IL36R, LOC100294145, ANKRD12, SPINT3, CD84, ADGRE2, LPAR3, KIF1A, MAGEC3, S1PR5, BPNT1, SNAPC3,
B3GALT1, CCT8L2, RIMS2, ZNF205-AS1, ID2B, FRMPD1, KCNH6, CEP41, OR2J3, ILRUN, HNF4A, STK11, KCNMB2, ADAMTS8, FRMD4A, SMG7-AS1, FOXE3, ZNF771, PRND, HMHB1, CACNA1B, GTPBP2, EFCAB14, KCNK13, RPS6KA6,
ADAM22, SUPT7L, AGTR2, CEP83, CNGA3, ABCC9, RAB6A, MGC12488, MYO7B, MYH4, HHLA2, TTLL5, BRSK2, MMP27, EIF4E2, PLA2G4C, OR7C1, RGS9, HOXB8, CYBB, CDH20, NTN3, ADAM8, RGS3, TAF6L,
USP13, BAG6, LLPH, MYC, ARAF, MBL1P, CLCN4, KIAA1654, CD22, PCDHGA8, MYO3A, SERPINA5, FGF14, CDKL5, PSEN1, CST8, RNF17, EXO5, HCRTR1, CHRM4, HES2, IFNA21, UPK2, KLF8, SPART,
ZPR1P1, ZNF442, CMA1, ZNF682, CEP295, KRT12, LGI1, PRAMEF11, EPCIP, ZNF507, RHCE, KLF2, SPAM1, MANEA, ZNF287, GPATCH4, TNMD, ITGA2, USH2A, GPR75, SLC38A7, ASIP, SLC9A1, PRKG1, NUDT7,
ETV3, PNPLA4, USP25, INHBA, OTOR, EPB41L4A, GUSBP11, PLEKHH3, HFE, ZNF587, LOC57399, GSC2, MYH15, TAS2R16, HSP90AA1, DDR1-DT, SP3P, ZNF814, EHMT1, MZF1, NRDE2, ORC3, C2CD2, SORCS3, LOC100130354,
PEX5L, RPL34, MEAK7, WIZ, MAGIX, C5AR2, AHSA1, ALK, ZNF440, PAPPA2, PDE1C, GP6, GEMIN8, GCNT4, AKAP6, INPP5D, CRX, PDE6H, VPS8, ZNF654, KCNQ2, PMS2P4, EML2, POU2F1, TBC1D30,
DLGAP1, QTMAN, ZNF135, DENND6B, SARDH, FEZF2, GRIA4, PRDM9, H4C7, EFNA2, KCNQ4, LZTS1, TYW2, SOX14, SPRR3, SCARF1, OPN1SW, ZBTB7C, IQCH, MTHFR, TRPA1, HRC, AFDN, FRAS1, KCNG2,
ASB4, PIP4K2C, PDPR, DUS2, CNTRL, GNPAT, SEC14L4, ZNF257, PTGER1, SHOX, ZNF749, THPO, LRRC49, KIF5C, PRAMEF10, MED13L, RGS14, CXXC4, PSTPIP1, HCRTR2, CRIP2, ZNF350, GPR183, DOCK6, MBD2

Down-regulated or lower (300):
TSNAX, TMEM109, NPTN, MADD, GOSR1, SNRPB2, MOSPD3, OBI1, ATXN2L, NEIL3, EEF1A1, ERAL1, C1QL1, POLR2C, HSPA1A, C6orf47, NBL1, BUB1, APMAP, REX1BD, MUL1, TMEM168, B2M, HDAC4, TAF4,
ZNF189, FGB, ADGRF1, ATF2, CPS1-IT1, RHOG, SPAG9, NAA80, NDC1, GLCE, DNM1, PRSS2, GNAS, PPP4R2, STOML1, SLC15A1, MCMBP, CHMP1A, SETD5, RAC3, MLYCD, APOD, FAM174C, ARMCX5, DALRD3,
PROZ, HIF1A, MTIF2, ABCB8, ANKZF1, DDX23, APBA1, HCRT, DLEC1, CORO7, RUSF1, L1CAM, HYDIN, PCF11, SEZ6L2, PNPLA3, PCNA, SIDT2, KYAT1, SCLY, KCNC2, GPR45, DIO3, ST3GAL5, UNKL,
TUBGCP4, HGC6.3, XYLB, SS18L2, ABRAXAS2, ENTPD7, SNX11, PAX9, NDUFB3, PDIA4, EIF4A3, C1orf174, PHF1, TRMT5, GDF9, ASAP3, E2F2, SPATA2, PRKACG, PNPLA2, GALK1, GALNT11, CYP2A7, CCDC28B, TLE4,
SLC30A5, FGD1, KIF15, ZDHHC13, ITPA, TNFRSF1A, NUFIP1, C13ORF41, TXNRD1, GOLGA2P5, ACTR1B, FANCG, RPSA, SIRPB1, ADAR, RAB26, SMPD1, LARP4B, PKP3, NAGLU, PAGR1, RAD9A, PMS2P3, PUM3, SLC27A5,
VPS28, POMT2, HDAC3, GET3, CFAP44, GTF3C2, RPL39, CBX8, CLEC2B, SLC22A14, ARL8B, TATDN2, SLC12A3, SRRT, ZNHIT3, FBXO9, PON2, PLPPR2, PHTF1, MGST2, SLC35F6, IGF2BP3, RFC2, TUBA4A, RPS4X,
ZNF592, PPP3CB, JADE2, SCAMP4, WDR12, ORC6, TBC1D8, FZR1, BAIAP3, ATAD3A, PASK, ABL1, VILL, LRRC42, FN3KRP, AKAP11, MRPS12, LRCH4, MINK1, CDK13, GNB5, FABP2, ADAM10, UBIAD1, SNHG14,
STMN3, SEPHS1, PTOV1, GSTCD, SCYL3, UBXN6, SLC25A14, PRIM1, GINS2, LMTK2, RNF113A, NOC2L, KCNA4, ULBP2, CEACAM21, FKBP1B, COASY, MNMIP1, SCP2, NPAS1, CDC123, RNF126P1, LOC730101, KLF4, THOC7,
NELFE, RPL30, C3, QTRT2, CCL22, PANK2, KIF18A, STMN2, HTR6, RPS19, ZNF428, PIGC, PRB1, OR7A17, IL11RA, RALGPS1, CENPS, RHBG, HOXA10, ARMC6, CDR2L, LOC100134713, SLCO1B1, RPS6KA1, ACSF2,
STUB1, DPH2, TYMS, CUTC, CCDC28A, HCFC1, POLR2B, KIF4A, TLE1, PIGQ, CCDC82, ZDHHC18, RCC1L, TYRO3, AKAP8L, GTPBP4, BFAR, HEXB, NUP205, TMEM97, SMAGP, CLTA, AUNIP, STAT4, ADAM17,
CHRNA6, MBD4, TMEM115, SURF2, TARBP2, MED4, TTLL3, DNA2, HIVEP1, CRYGC, BAG1, SEM1, MRTFA, PLEC, SDAD1, DOLPP1, TRAF6, SMC2, ASTE1, TMPO, TTC31, DDOST, LAMP2, CPA2, SLC25A44,
TPMT, HKDC1, PSAT1, ASPM, ADH7, CUL4B, TOP3A, PLEKHB2, POLG2, GFER, PMVK, SLC38A1, R3HDM4, EPHB4, KAZALD1, NIPSNAP1, KLHDC4, PSD, RPL32, ACOT8, SERINC1, TTC1, PROS1, CGRRF1, CKM

Gene list: CDK16 knockdown 96h A375
